Set: Lenalidomide (hemihydrate)_Hs 766T
Species: Homo sapiens
Database: Harmonizome dataset Tahoe Therapeutics Tahoe 100M Perturbation Atlas
Description: Lenalidomide (hemihydrate) perturbation in Hs 766T cell line (Tahoe Therapeutics)
Set type: drug perturbation
Association: gene-drug perturbation associations by differential expression of gene following drug perturbation
Measurement: gene expression by RNA-seq

Increased expression (100):
- MYOF (myoferlin)
- MT2A (metallothionein 2A)
- KTN1 (kinectin 1)
- MBNL2 (muscleblind like splicing regulator 2)
- LMO7 (LIM domain 7)
- FNDC3B (fibronectin type III domain containing 3B)
- RPS6 (ribosomal protein S6)
- PDE4D (phosphodiesterase 4D)
- TXNIP (thioredoxin interacting protein)
- GPRC5A (G protein-coupled receptor class C group 5 member A)
- ESYT2 (extended synaptotagmin 2)
- KMT2E (lysine methyltransferase 2E (inactive))
- EFHD2 (EF-hand domain family member D2)
- DOK5 (docking protein 5)
- B2M (beta-2-microglobulin)
- SEMA3C (semaphorin 3C)
- TGM2 (transglutaminase 2)
- APLP2 (amyloid beta precursor like protein 2)
- BARX2 (BARX homeobox 2)
- MEF2A (myocyte enhancer factor 2A)
- AOPEP (aminopeptidase O (putative))
- DST (dystonin)
- ARHGAP21 (Rho GTPase activating protein 21)
- VPS13B (vacuolar protein sorting 13 homolog B)
- MARCKS (myristoylated alanine rich protein kinase C substrate)
- MT1X (metallothionein 1X)
- PCBP2 (poly(rC) binding protein 2)
- HSP90AA1 (heat shock protein 90 alpha family class A member 1)
- TTC3 (tetratricopeptide repeat domain 3)
- KCNK1 (potassium two pore domain channel subfamily K member 1)
- WWTR1 (WW domain containing transcription regulator 1)
- ZNF292 (zinc finger protein 292)
- PCCA (propionyl-CoA carboxylase subunit alpha)
- ABCA1 (ATP binding cassette subfamily A member 1)
- ANKRD12 (ankyrin repeat domain 12)
- RNF145 (ring finger protein 145)
- SLC38A2 (solute carrier family 38 member 2)
- ZNF638 (zinc finger protein 638)
- CLU (clusterin)
- ERO1A (endoplasmic reticulum oxidoreductase 1 alpha)
- ARRDC3 (arrestin domain containing 3)
- PTEN (phosphatase and tensin homolog)
- N4BP2L2 (NEDD4 binding protein 2 like 2)
- SMAD3 (SMAD family member 3)
- TRAM1 (translocation associated membrane protein 1)
- ZRANB2 (zinc finger RANBP2-type containing 2)
- NOTCH2 (notch receptor 2)
- MT1E (metallothionein 1E)
- CDKN2A (cyclin dependent kinase inhibitor 2A)
- JAG1 (jagged canonical Notch ligand 1)
- IFITM1 (interferon induced transmembrane protein 1)
- SIRT1 (sirtuin 1)
- PMEPA1 (prostate transmembrane protein, androgen induced 1)
- TNRC6A (trinucleotide repeat containing adaptor 6A)
- SEMA5A (semaphorin 5A)
- GRAMD1B (GRAM domain containing 1B)
- VEGFC (vascular endothelial growth factor C)
- CMIP (c-Maf inducing protein)
- AKAP9 (A-kinase anchoring protein 9)
- LGR4 (leucine rich repeat containing G protein-coupled receptor 4)
- SLK (STE20 like kinase)
- ANKRD28 (ankyrin repeat domain 28)
- SRSF11 (serine and arginine rich splicing factor 11)
- EPS8 (EGFR pathway substrate 8, signaling adaptor)
- P4HA1 (prolyl 4-hydroxylase subunit alpha 1)
- KIF16B (kinesin family member 16B)
- MN1 (MN1 proto-oncogene, transcriptional regulator)
- SLC2A3 (solute carrier family 2 member 3)
- DPY19L1 (dpy-19 like C-mannosyltransferase 1)
- UGCG (UDP-glucose ceramide glucosyltransferase)
- METTL15 (methyltransferase 15, mitochondrial 12S rRNA N4-cytidine)
- IFI44L (interferon induced protein 44 like)
- IRS2 (insulin receptor substrate 2)
- SLC2A1 (solute carrier family 2 member 1)
- ZCCHC7 (zinc finger CCHC-type containing 7)
- AGAP1 (ArfGAP with GTPase domain, ankyrin repeat and PH domain 1)
- CDK19 (cyclin dependent kinase 19)
- TEAD1 (TEA domain transcription factor 1)
- TBC1D2 (TBC1 domain family member 2)
- PITPNC1 (phosphatidylinositol transfer protein cytoplasmic 1)
- ELL2 (elongation factor for RNA polymerase II 2)
- PCDH1 (protocadherin 1)
- JMJD1C (jumonji domain containing 1C)
- GOLGA4 (golgin A4)
- ANKIB1 (ankyrin repeat and IBR domain containing 1)
- ATM (ATM serine/threonine kinase)
- SLC35F5 (solute carrier family 35 member F5)
- XPO1 (exportin 1)
- TMF1 (TATA element modulatory factor 1)
- SIK3 (SIK family kinase 3)
- SEMA3A (semaphorin 3A)
- RICTOR (RPTOR independent companion of MTOR complex 2)
- HAS2 (hyaluronan synthase 2)
- SKAP2 (src kinase associated phosphoprotein 2)
- KLF5 (KLF transcription factor 5)
- FAM13A (family with sequence similarity 13 member A)
- FTL (ferritin light chain)
- PLEKHA1 (pleckstrin homology domain containing A1)
- VAPB (VAMP associated protein B and C)
- TBC1D5 (TBC1 domain family member 5)

Decreased expression (100):
- TIMP3 (TIMP metallopeptidase inhibitor 3)
- CD55 (CD55 molecule (Cromer blood group))
- FLNB (filamin B)
- HSPA5 (heat shock protein family A (Hsp70) member 5)
- IL1RAPL1 (interleukin 1 receptor accessory protein like 1)
- AHNAK (AHNAK nucleoprotein)
- PALM2AKAP2 (PALM2 and AKAP2 fusion)
- PDLIM5 (PDZ and LIM domain 5)
- SULF1 (sulfatase 1)
- PHLDB2 (pleckstrin homology like domain family B member 2)
- SLC35F3 (solute carrier family 35 member F3)
- LAMC2 (laminin subunit gamma 2)
- TPT1 (tumor protein, translationally-controlled 1)
- VCL (vinculin)
- PODXL (podocalyxin like)
- ANXA2 (annexin A2)
- ALCAM (activated leukocyte cell adhesion molecule)
- RALY (RALY heterogeneous nuclear ribonucleoprotein)
- EMP1 (epithelial membrane protein 1)
- DPYD (dihydropyrimidine dehydrogenase)
- MTSS1 (MTSS I-BAR domain containing 1)
- KCNMA1 (potassium calcium-activated channel subfamily M alpha 1)
- ZEB1 (zinc finger E-box binding homeobox 1)
- LRRFIP1 (LRR binding FLII interacting protein 1)
- FUT8 (fucosyltransferase 8)
- HIVEP3 (HIVEP zinc finger 3)
- KRT17 (keratin 17)
- PLEC (plectin)
- PALLD (palladin, cytoskeletal associated protein)
- CDH11 (cadherin 11)
- ST3GAL6 (ST3 beta-galactoside alpha-2,3-sialyltransferase 6)
- RCOR1 (REST corepressor 1)
- PTMA (prothymosin alpha)
- SULF2 (sulfatase 2)
- S100A10 (S100 calcium binding protein A10)
- NDRG1 (N-myc downstream regulated 1)
- LDHA (lactate dehydrogenase A)
- ACTN4 (actinin alpha 4)
- THBD (thrombomodulin)
- PSD3 (pleckstrin and Sec7 domain containing 3)
- CLIC4 (CLIC family member 4)
- ABI3BP (ABI family member 3 binding protein)
- ANO1 (anoctamin 1)
- BCL2L1 (BCL2 like 1)
- EPB41L1 (erythrocyte membrane protein band 4.1 like 1)
- CAPN2 (calpain 2)
- SAMD9 (sterile alpha motif domain containing 9)
- CANX (calnexin)
- KRT6A (keratin 6A)
- EGR1 (early growth response 1)
- GNB1 (G protein subunit beta 1)
- GRB10 (growth factor receptor bound protein 10)
- ZNFX1 (zinc finger NFX1-type containing 1)
- RPS24 (ribosomal protein S24)
- INTS6 (integrator complex subunit 6)
- TMSB4X (thymosin beta 4 X-linked)
- CAVIN1 (caveolae associated protein 1)
- ARL6IP1 (ARL6 interacting reticulophagy regulator 1)
- STC1 (stanniocalcin 1)
- RAP1B (RAP1B, member of RAS oncogene family)
- LMNA (lamin A/C)
- OSMR (oncostatin M receptor)
- LDLR (low density lipoprotein receptor)
- EXT1 (exostosin glycosyltransferase 1)
- AMOTL1 (angiomotin like 1)
- SEMA4A (semaphorin 4A)
- SQSTM1 (sequestosome 1)
- ANKRD33B (ankyrin repeat domain 33B)
- ADAMTS16 (ADAM metallopeptidase with thrombospondin type 1 motif 16)
- HLA-E (major histocompatibility complex, class I, E)
- TPM4 (tropomyosin 4)
- CD9 (CD9 molecule)
- H1-0 (H1.0 linker histone)
- THSD4 (thrombospondin type 1 domain containing 4)
- DUSP6 (dual specificity phosphatase 6)
- NCOA3 (nuclear receptor coactivator 3)
- CDK6 (cyclin dependent kinase 6)
- ARPC2 (actin related protein 2/3 complex subunit 2)
- TNS3 (tensin 3)
- YWHAB (tyrosine 3-monooxygenase/tryptophan 5-monooxygenase activation protein beta)
- WASF2 (WASP family member 2)
- RABGEF1 (RAB guanine nucleotide exchange factor 1)
- LUZP1 (leucine zipper protein 1)
- HNRNPA2B1 (heterogeneous nuclear ribonucleoprotein A2/B1)
- FLNA (filamin A)
- YWHAZ (tyrosine 3-monooxygenase/tryptophan 5-monooxygenase activation protein zeta)
- CD59 (CD59 molecule (CD59 blood group))
- SOD2 (superoxide dismutase 2)
- NAV2 (neuron navigator 2)
- ABL2 (ABL proto-oncogene 2, non-receptor tyrosine kinase)
- BCAR3 (BCAR3 adaptor protein, NSP family member)
- ACTG1 (actin gamma 1)
- SEMA4B (semaphorin 4B)
- MACF1 (microtubule actin crosslinking factor 1)
- KRT14 (keratin 14)
- SQLE (squalene epoxidase)
- CAPRIN2 (caprin family member 2)
- RPS21 (ribosomal protein S21)
- MICAL2 (microtubule associated monooxygenase, calponin and LIM domain containing 2)
- RASAL2 (RAS protein activator like 2)
